# Nlgn3 KD mouse GSE47150 sample 953

Organism: Mus musculus
Source: Enrichr library Gene Perturbations from GEO
Set type: genes differentially expressed after knockdown, knockout, mutation or overexpression of the named gene
Resource: http://www.ncbi.nlm.nih.gov/geo/

Up-regulated or higher (255):
2410004B18Rik, 5031439G07Rik, Abat, Abhd14a, Abi2, Aco2, Actg1, ADSS, Alg2, Ank, Aplp1, Arl6ip5, Armcx2, Arpc3, Arxes1, Atp5mj, Atp6v1d, B4galt6, Basp1, Bcan, Bhlhe22, C9orf72, Cacybp, Cadm1, Calm2,
Caln1, Camta1, Cat, Ccni, Cd24a, Cdh11, Cdk8, Celf5, Cfl1, Clcn4, Cmas, Cnrip1, Cpe, Crmp1, Cspg5, Cst3, Ctnnb1, Ctxn1, Cyb5a, D430019H16Rik, Dact1, Dcx, Ddit4, Ddn, Ddx5,
Dnaja1, Dnaja2, Dnajc7, Dner, Dpysl3, Dync1i1, Dynll2, Eef1a1, Eef1a2, Eef1b2, Eif4a1, Eif4a2, Eif4g2, Emc2, Enc1, Eno1b, Erdr1x, Erh, Fabp7, Fam171b, Fbl, Fgf13, Fnbp1l, Fnta, Foxg1,
Fus, Fyn, G3bp2, Gcsh, Glud1, Gm10269, Gm10335, Gm13363, GM20253, Gm4076, Gm6788, Gnal, Gng10, Grcc10, Gsto1, H2ac23, H2ac25, H2bc13, H2bc4, H3f3a, H3f3b, H3f5, Higd2a, Hmgn1, Hmgn2-ps1,
Hnrnpa0, Hnrnpa2b1, Hnrnpk, Hnrnpu, Hopx, Hspa8, Idh1, Ina, Inpp5f, Jazf1, Jpt1, Kdm2b, Klhl7, Laptm4a, LOC100503721, Ly6h, Magee1, Mapt, Marcks, Marcksl1, Mark3, Matr3, Mcf2l, Mmd, Morf4l1,
Morf4l1-ps1, Mrfap1, Mrps33, Mt2, Naca, Nap1l5, Ncdn, Ndfip1, Ndufa1, Ndufa3, Ndufb11, Ndufb7, Nefl, Nefm, Neurod1, Neurod6, Nfix, Nnat, Nol4, Nop10, Nrep, Nudt2, Oaz1, Oga, Olig1,
Olig2, Pantr1, Pdia3, Pink1, Pkia, Plpp3, Ppia, Ppp1ca, Ppp1cc, Ppp2r5c, Prdx1, Prdx2, Prkar2b, Prmt1, Psmd6, Rab6b, Rap1b, Snurf, Rnf7, Rpl13, Rpl14, Rpl18a, Rpl23a, Rpl26, Rpl35,
Rpl36a, Rpl37a, Rpl4, Rpl6, Rpl7, Rpl7a, Rplp0, Rplp1, Rplp2, Rps12, Rps16-ps2, Rps23, Rps27rt, Rps5, Rps6-ps4, Rps9, Rpsa, Sbk1, Scamp1, Scarb2, Scrn1, Sdc3, Selenof, Selenow, Septin5,
Serpine2, Serpini1, Sh3bgrl, Sh3gl3, Shroom2, Shtn1, Skp1, Slc30a9, Slc6a15, Snap47, Snhg11, Snhg6, Snrpd2, Sox11, Sparcl1, Sptan1, Srp9, Ssbp2, Stmn1, Stmn4, Stum, Stxbp1, Svbp, Synpr, Tab2,
Tbca, Tcl1b3, Tdg, Tma7, Tmsb10, Tmsb4x, Trappc2, Trappc3, Trim17, Tspan3, Ttc3, Ttll1, Tuba1a, Tuba1b, Tubb2a-ps2, Tubb2b, Tubb3, Ubb-ps, Ubc, Ube2d1, Ube2s, Uba52, Vxn, Wasf1, Ybx1,
Ybx3, Ywhah, Zbtb18, Zfp362, Zfp46

Down-regulated or lower (345):
Ccnd2, Map7d2, Gm11702, Stk25, Snca, Clu, Cd81, Sst, Bex3, Nbea, Rab3c, Calb2, Ccng1, Cox6b1, GM19420, Rps27l, B2m, Pfn2, Ramp3, Ndufv3, Nudt4, Itm2c, 5730409E04Rik, Oip5os1, Sez6l2,
Xbp1, Ndrg4, Mal2, Slc17a7, Resp18, Hk2, Bsg, Gnai2, Ndufs3, Erg28, Atraid, Bex1, Slc7a1, Slc7a3, Prkar1b, Scg2, Atp6ap2, Dstn, Rpl41, Pfkp, Emc10, Efnb3, Zmat3, Negr1, Tmem179, Chchd2,
Gm9790, Mpc1, Pip4p1, Rapgef2, Map1lc3a, 2410006H16Rik, Dhcr7, Eif3c, Pgam1, Pea15a, Shisa4, Zwint, Pgrmc1, Gda, Pcp4, Reep1, Bscl2, Selenok, Vamp2, Akap11, Camk2b, Prdx5, Eif1b, Gria2, Rpl37rt,
Stard4, Igip, Jph4, Atp5f1a, Copg2os2, Slc25a22, MARC2, Apoe, Cisd1, Ppm1h, Nr2f1, Hk1, Cyb561, Rbbp7, Slc16a2, Armcx3, Gucy1b1, Rpl39, Rpl22l1, Tuba4a, Sh3bgrl3, Ttc9b, Eif3g, Mtpn, Higd1a,
Spock2, Rps18-ps6, Pttg1, Atp6v0c, Sqle, Dctn3, Gpx4, Vgf, Frrs1l, Selenom, Gm13430, Thy1, Hpcal1, Txn1, Syp, Gm7334, Saraf, Syn2, Tmem50a, Cldn25, Mrps6, Ackr1, Bnip3, Arpc1a, Atp1b1,
Smim13, Cstb, Anp32a, Vsnl1, Qdpr, Plppr4, Tmem59l, Nrgn, Cdkn2d, Stmn3, Gpi1, Tppp, Ahcyl1, Rbfox1, Hmgcs1, Arhgdig, Pld3, Cyb5r1, Synj1, Sertm1, Tenm1, Nars1, Atp6v0d1, Krtcap2, Dhrs1,
Polr2g, Atf4, Fads1, Hsbp1, Atp6v1a, Vopp1, Actr3b, Polr2m, Spryd3, Timm17a, Tomm20, Myl6, Elob, Fau, Atp6ap1, Pdpn, Klf9, Gabra1, Gpm6a, Ndufb9, Degs1, AW046287, Pgk1, Prkcb, Arhgdia,
Prkar1a, Iqschfp, Mlf2, Map2k1, Sdhb, Rabac1, Pgam5, Dcaf7, Pgp, Cdkn1a, Bex2, Gars1, Atp5pd, Aurkaip1, B830032F12, Got1, Brk1, Sdcbp, Idh3g, Tmem263, Mapk1, Rps27a, Psmb6, Fbxw7, Pdcd5,
Uqcrfs1, Gapdh, Gabrb1, Slc6a7, Uqcrc1, Map1b, Slc22a17, Ier3, Dynlt3, Crlf2, Ero1a, Hcfc1r1, Fxyd6, Vps28, Cdipt, Gpx1, Stx1a, Psmb4, Cbln1, Msmo1, Atp6v1f, Slc2a1, Tcfl5, Atp1b2, Atp6v0b,
Tppp3, Dusp1, Csrp2, Zcchc18, Rps3a1, Necab1, Ei24, Actb, 2900054C01Rik, Rpl3, Hnrnpa3, Tspan13, Rheb, GM19558, Rtn1, Lmo4, Rnf145, Slc2a3, Tmem130, Gm16374, Caly, Gnb2, Fasn, Spock1, Gabarapl1,
Wfs1, Fcgr3, Ckmt1, App, Chchd10, Ndufa12, Cbx6, Gm10268, Hacd1, Uqcr11, Prnp, Chac1, Ptpmt1, Rgs17, Mef2c, Rpl8, Zcchc12, Rabl2, Atp6v0e2, Gm5805, Tagln3, Aldoa, Eno2, Rnf14, Pls3,
Acly, Dctn2, Ppp3ca, Sec61a2, Camk2n2, Dmxl2, Zc2hc1a, Naxe, Nrsn1, Rasgrf1, Serinc1, Ndufa9, Scpep1, Camk2n1, Hint1, Pdxp, Rnf208, Tpi1, Gstp1, Fdps, Klf7, Sars1, Ghitm, Cck, Asns,
Plcxd2, Tceal9, Cct7, Aprt, Malat1, Arl6ip1, Sertad4b, Emd, Ctsd, Srp19, Gm5526, Nt5dc3, Uchl1, Sfr1, Rpl19, Ppme1, Mapk3, Chst1, Vti1b, Slc25a1, Cox6a1, Morf4l2, Rps14, Psmb7, Prps1,
Slc3a2, Mthfd2, 9630041G16Rik, Spcs1, Atp6v1c1, Atp5f1d, Fdft1, Gpr85, Myh10, Ydjc, Hprt1, Crip2, Hsp90ab1, Psd3, Sqstm1, Igsf8, Sema4f, Rps8, Ldha

Study: GSE47150
